Cell-essential genes in LS180
Homo sapiens, BioGRID ORCS

To identify gene hits at an FDR < 0.05, ORCS estimated FDRs for the CERES Avana dataset using customized gold-standard positive and negative sets of genes. The custom positive set included genes essential in at least 90% of cell lines in both the CERES Avana dataset (PMID:29083409) and the 10 lines included in Bertomeu et al. (PMID:29038160). The custom negative set included genes essential in zero cell lines from one of the two datasets and in <=10% of the other dataset.

Cells: LS180 (Colorectal Adenocarcinoma Cell Line)
Setup: Timecourse, 21 Days
Phenotype: cell proliferation
Library: Avana (CRISPRn, knockout, Cas9)
Format: Pool, negative selection
Genes scored: 17670
Analysis: CERES
Hit criterion: Score.2 (FDR) < 0.05
Study: Meyers RM (2017), PMID 29083409

Hits (1899):
TBC1D3C, VPS25, PSMB3, BUB3, RAN, SRSF7, GINS2, WDR82, RNGTT, PRPF19, RPS20, EEF2, KIF11, RPL27, DYNLRB1, ESPL1, SNRPF, SS18L2, EIF2S1, DDB1, CCT3, FARSB, RRM1, CDC123, SNRPD1,
LSM2, ANKLE2, PSMD7, MCM7, PSMD14, ATP6V1B2, YARS1, ATP6V1F, COPB1, PSMA1, WDR75, RBM8A, RPL23, POLR1C, RPL11, SARS1, SAP30BP, PSMA6, TBC1D3H, CHAF1B, PCNA, SDE2, NCAPG, RPL12, POLE2,
LRR1, RUVBL1, WEE1, RNPC3, POLR2E, TIMELESS, SF3A1, TSR1, WDR43, SUPT6H, SNRNP200, POLR2L, UBTF, CDCA8, PHF5A, POLR3H, SNRPD2, YRDC, HNRNPK, RBM22, QARS1, DPAGT1, RPL19, PSMA3, RPL37,
POLR2A, UTP4, CDC16, CPSF1, RFC3, ARMC7, PPWD1, BUD23, SNRPB, PDCD2, XRCC6, TOP2A, TARS1, RRM2, NARS1, INTS11, KPNB1, MED30, PSMB4, NUDT21, CIAO3, SF3B5, NIP7, NEDD8, RPS11,
POP5, CDC45, HAUS1, CLTC, CDC27, SF3B3, MYC, COPA, POLR2J, POLD3, TXNL4A, ETF1, UTP15, RPA1, COPS5, POLR3A, NAA50, RPS16, SNRPE, DONSON, ANAPC11, RPS15A, BUB1B, CLNS1A, CDK7,
DTYMK, CDC7, CPSF4, PCBP2, AIRIM, RPL4, HIRA, SPC24, SNRPA1, SMU1, VCP, RPA3, SF1, RPL9, RPP21, CHMP2A, GUK1, TRMT112, DAD1, TAF1C, SAE1, PDRG1, ATP2A2, RAE1, RPL8,
RACK1, AARS1, PRPF8, BRF2, MMS22L, INTS3, POLR2I, RPL10A, COPS6, AURKB, ARL2, DBR1, NEDD1, PSMB5, RPL18, CDK1, BIRC5, BUD31, ZNHIT2, YARS2, TCP1, COPG1, NUP93, PSMA2, MAK16,
SF3B4, SNRPG, CHMP6, CENPW, RPS29, PELO, DHX37, PSMB6, PRC1, SPOUT1, URB1, POLR2B, RPL24, DDX49, DHDDS, WDR18, NACA, MARS1, RFC2, SRSF2, MASTL, MTBP, EIF4A1, CDC20, LYRM4,
RPN1, EIF1AD, ATP6V1A, DTL, ATP1A1, CFAP298, DDX41, DYNC1I2, POLR1A, ZBTB11, LUC7L3, SUPV3L1, CHMP5, ATP6V0B, RUVBL2, PRELID1, SLC39A7, PSMA7, RPAP1, TANGO6, EIF3B, ELOB, PSMG4, NCBP2, CDC23,
SRSF11, KARS1, POLE, CRCP, EIF3CL, SUPT5H, EIF2B3, FCF1, PFDN2, SFPQ, RCC1, POLR2D, UBE2M, PRPF31, UBL5, PWP2, NUS1, POLR3K, EIF3E, CTCF, MVK, DCLRE1B, YKT6, WBP11, NCBP1,
TOMM22, COPS3, XAB2, IK, PAFAH1B1, PLK1, NELFB, TAF6, RSL24D1, HAUS5, SBDS, ACTL6A, TICAM2, MDN1, PUF60, RACGAP1, MIS18A, PMPCB, CCNA2, H3C15, ALG11, PSMA5, PCBP1, RPL14, GTF2B,
NFS1, PRELID3B, TONSL, PSMD6, ORC6, IMP4, SF3B1, RRS1, SNRNP25, RBM25, EXOSC4, ATP6V0C, NUP43, RPL35, TIMM10, RPS18, TRRAP, KANSL3, XRN2, CDC5L, GPN2, NUP85, DCTN5, SPC25, CAPZB,
PSMD4, WDR74, BMS1, RPS19, TRNT1, TUBGCP2, MRPL53, PSMC5, RPLP0, DHX8, EIF3A, RPS13, GTPBP4, SRP54, NMD3, GEMIN5, MTREX, CHD4, RPLP2, RMP64, GTF2A2, HYOU1, ELL, PHB1, UPF1,
ZMAT5, BYSL, ZPR1, TRAPPC3, PLK4, GAPDH, DCTN6, HNRNPC, MAD2L2, XPO1, PMF1, PDCD11, CDC6, ADSL, SNW1, HSPE1, COPB2, DHX15, PABPN1, NCAPD3, BRIX1, INTS9, EIF5, GGPS1, MCM2,
CCT4, RPN2, RRP12, ALG14, U2AF2, CYC1, RPS17, CNOT3, POLR3B, MAT2A, PRPF38B, PSMC3, DNAJC17, INTS5, SRP14, SYF2, NOL9, DDX56, MRPL21, HEATR1, NOP10, UTP3, CDC37, SMC2, NOP58,
PELP1, RPL3, NOL10, PRMT1, UTP20, RPP40, ATP6V1G1, MCM4, UBA2, RPL31, EXOSC2, RPS9, USP5, SNRPC, MCM5, FAU, SCAP, POLR2C, NVL, CENPN, INTS4, PSMA4, RPA2, CKAP5, POLR1E,
SYS1, TRAPPC4, SNIP1, CSNK2B, CIAO1, PSMD3, DNM2, PSMB2, MRPL18, ALG2, CHERP, PMPCA, RPL7, RPL7A, EIF2B1, TMED7, SLU7, FBL, ANAPC2, CENPK, TOP3A, TRAPPC1, OSGEP, RABGGTB, TICRR,
FAM86B1, POLR3F, PPP4C, NAE1, CCND1, DHX33, INTS7, RNMT, ABCE1, COPE, FOXD4, UBE2N, ZMAT2, RPL13, DDX23, TRAIP, GMPS, YJU2, SF3A3, TRAPPC8, GPN1, NOP2, CHAF1A, SNAPC5, TTC27,
PSMD13, VMA12, SOD1, EIF3G, INTS6, LTO1, POLR2K, MED11, U2AF1, DDX10, GINS1, HYPK, NUF2, VMA22, EIF3M, TPX2, SMC4, ARIH1, KIF23, ERH, NSF, PCID2, CRNKL1, ZNG1B, RPS25,
ALDOA, ELP6, NUP160, WARS1, VPS41, TAMM41, POLA2, NOP56, EIF3I, RSL1D1, SETD1A, RPAIN, DARS1, PABPC1, CWC22, EIF2B2, RPS12, ECD, LSM7, ILF3, BCLAF1, SENP6, SAP18, NDC80, NUP133,
NIFK, DUT, SEC13, FIP1L1, RPL5, EXOSC8, TUBG1, CTNNBL1, INCENP, AHCY, CENATAC, EXOSC6, FMC1-LUC7L2, SMC3, GPN3, RPS6, NDUFB4, DYNC1H1, COPS8, IMP3, HSPA9, POLD1, THOC1, TBCC, MTPAP,
SF3A2, TMA16, ISY1, RBM48, TMEM258, AHCTF1, ZNF830, RPS28, WDR12, NCAPH2, PAK1IP1, RPS3A, TAF8, CHEK1, GTF3A, SNRNP27, MIS18BP1, HDAC3, IARS1, HEMK2, DDX18, USP36, PSMD1, NSA2, EIF3D,
CDIPT, GINS3, PAF1, TNPO3, FNTB, H2BC11, SF3B2, DDX51, DDX54, WDR55, EIF3H, HNRNPM, CDAN1, CSTF1, ISCU, PPA1, NCAPD2, RRN3, SNRNP35, SSRP1, TAF5, GPS1, DDX27, WDR7, SNU13,
SSU72, GNL2, SART1, THOC5, MFAP1, MARS2, MRPL49, HSPA5, USPL1, PIK3C3, CTPS1, TUT1, LETM1, RPS8, GTF2E1, UFD1, ACTR8, NAA15, PRIM1, RBM14, CNOT1, JAZF1, NUP214, MRPS23, RPP30,
TOPBP1, NDUFA11, NOC3L, METTL16, RPS24, UROD, GOSR2, NCAPG2, TFAM, RAD9A, NOC4L, PPP1R8, BRCA2, RPL17, VARS1, MED8, FEN1, SNRNP70, NDUFB6, WDR77, UQCRH, RIC1, NFYC, TOMM40, COASY,
THAP1, CCNH, SNAPC3, LSM8, CDK9, SMG1, SRBD1, DDX42, AARS2, BORA, ESF1, LONP1, CLP1, NOP14, RFT1, RPL36, TAF7, RBM19, HSPD1, WDR3, THOC7, NOB1, TUBGCP5, MED4, MYBL2,
CCDC86, PFDN1, RPP14, RPS27A, VARS2, PWP1, TSEN2, SDHAF2, VIRMA, RABGGTA, SMG5, GTF2F2, EARS2, ECT2, RIOK2, RBM17, PAM16, UPF2, USP7, TINF2, MRPS11, ATP6V1E1, SRP19, NPLOC4, AAMP,
CPSF2, RARS2, SHQ1, SDHD, PPP1R2, MED17, MRPS21, UBE2Z, ARCN1, MRPL33, LSM3, PCF11, RBM39, MRPL10, NDUFS5, RBMXL1, SNAPC1, RPS3, RPL32, PFN1, STX18, TARDBP, CARS1, CIAO2B, SUGP1,
PRPF3, TXN, SEM1, ANAPC4, POLR1H, ARGLU1, DHPS, CYCS, U2SURP, BANF1, CSE1L, MRPL15, ELAC2, POLR2G, UQCRC2, ANAPC1, PPP1R7, PFDN6, DMAP1, SBNO1, EFTUD2, RPL26, BUD13, SRSF3, CDT1,
PRPF38A, ZNF468, MTOR, NRF1, CUL1, SRP72, PTCD3, DDX46, HINFP, SNF8, SMN2, SASS6, MED6, UBE2I, YPEL5, ELP5, TRIAP1, AFG2B, PSMC2, RPS15, GEMIN6, NXF1, RPS7, SMG6, MRPL27,
PPIL1, IPO13, SUPT16H, NUTF2, ILF2, MRPL12, COPZ1, NELFA, RPL27A, TERF1, SNAP23, TUBB, PRPF6, SUMO2, DDX55, PSMG2, MNAT1, RAB6A, MRPL39, RPL6, EXOSC5, NXT1, ATP6V1C1, MICOS10, GTF2E2,
MRPL4, PES1, HARS1, DCTN3, DDX47, PRMT5, PSMD2, RPS5, RPS23, TBL3, CHCHD4, RBBP8, COX7C, EBNA1BP2, RPL18A, DNAJC9, EMC3, ST20-MTHFS, XRCC2, TPR, MSTO1, ANKRD20A2P, ALG1L1P, YAE1, RBBP5,
H2AX, RBM28, GGTLC2, PKM, GEMIN4, MED26, NSMCE3, PSMC6, PSMC1, DHX36, MCM3, USP8, SEC61A1, PNKP, PLA2G10, NOTCH2NLA, RPS14, PTPA, INTS1, NLE1, HMGCS1, CTNNB1, RPF2, REV3L, NOP16,
MRPL14, MRPL57, METTL3, TLN1, PGD, KRR1, RPL28, AURKA, SLC7A6OS, PSMD11, TBCD, MRPS16, RPE, POLR1F, PPP1R10, UBE2D3, POLR2F, ACTR2, PPIL4, DENR, SCFD1, DDX24, AFG2A, PTPN23, RAD21,
MRPS6, RPL38, WDR5, WNK1, SART3, GALP, NUDC, IFITM3, CNIH4, PSMD12, BOP1, BUB1, RGPD6, UBA3, UTP18, NUP88, FNBP4, LCE1C, HAPSTR1, AP2S1, PHAX, CCNK, ATP5F1B, RPTOR, SRSF1,
OIP5, PI4KA, EEF1B2, VPS28, UBAP1, KRI1, MRPL45, FDXR, MPHOSPH10, ASNS, MVD, NDUFAF7, SEC61G, NUP107, NPAT, PHB2, KNTC1, RNF4, EIF6, CMPK1, GTF2H4, RFC5, RAD51, XPO5, PREB,
SNAPC2, CDC73, KRABD5, PPP6C, TBCB, MRPL16, PSMG3, CENPT, TARS2, CIAPIN1, NUP62, FASTKD5, SPCS3, TOMM20, CPNE7, URB2, RFFL, GRB2, SMNDC1, GOLGA6L1, CHCHD1, HNRNPU, KRTAP5-7, POLD2, BRF1,
MCM6, POLR2H, SURF6, MRPL32, POP1, IFITM2, PAXBP1, CPSF6, NAA20, CCT5, ZNF492, COX5A, PRORP, RAD51D, SPDL1, MED7, KAT8, SEH1L, PNN, NHP2, TUBB8, HMGCR, DHX9, CFLAR, PALB2,
TSPYL5, DNAAF10, RANGAP1, TUBGCP3, ATF4, KIN, MYO1H, EMC7, XRCC3, LENG8, ALG1, RIOK1, CUL2, HAMP, ZC3H8, CCT8, RPL34, VPS18, GTF2A1, TFIP11, SYMPK, TTK, RAB7A, ARF4, RPL15,
PLRG1, KEAP1, TTF2, RBBP6, NOP9, ESS2, NDOR1, DHX16, PRPF40A, AGAP6, GBF1, CCT2, EXOC5, RPL37A, CEP192, BARD1, SMARCB1, TAF1B, NDUFS2, ISCA2, TSG101, WDR24, OR4F4, OSTC, NUP54,
STRAP, CRKL, TERF2, CHMP3, MYH9, SIN3A, TTC4, MYB, CSTF3, ISG20L2, TP53RK, HARS2, POTEG, MRPS5, KRAS, CEBPZ, RRP15, PPAT, ATP5ME, RPL7L1, GRPEL1, EIF4E, ERCC2, PPAN, DSN1,
ACTR6, ELP1, DDX11, TCOF1, ZNHIT3, PPP2R3C, ZC3H18, UBR5, METTL14, MDM2, ATRIP, MRPL9, ATP5F1E, SON, TTC1, POU5F1B, UQCRC1, SUPT4H1, DDOST, SACM1L, NRDE2, TFRC, BCAR1, DDX6, KRTAP4-2,
EXOC1, PNPT1, TRAPPC11, TWNK, VHL, GSTT2B, H2BC4, MED1, ATR, BDP1, WDHD1, MED22, TPI1, TMEM127, NAPA, DDX19A, NMT1, RGP1, NFYB, GCN1, NAT10, TUBGCP4, OR1D2, PRPF4, MRPS14,
ADSS2, EXOSC10, CMTR1, MRPS35, COXFA4, RTTN, RBM42, MRPS12, HGS, CEP131, CDC42, CACTIN, NCAPH, ATP5PO, BANP, RMI1, ILK, RPL23A, RTF1, NELFCD, PKMYT1, PPIA, TSEN54, UQCRB, BCS1L,
CRLS1, ZNF559, CINP, IPO7, NDUFAB1, TTI2, COG3, HNRNPL, PPP1R12A, EEF1A1, STARD7, CCDC174, PPIE, POLG2, FBXO5, CHMP7, COPS4, GLE1, MBTPS1, SRPRA, MOCS3, NDUFB7, NDUFAF3, UBE2L3, RPS2,
LSM4, SRP68, AKIRIN2, MANF, SNRPD3, ANKRD49, PPP2CA, PC, COQ4, RPSA, COA7, HSD17B12, EIF4A3, H2BC13, IPPK, ICE1, MRPL34, RBAK-RBAKDN, TIPIN, MED9, SMARCE1, PPIL2, KLC2, NDUFAF8, EP400,
INS, RRP7A, NOL6, MRPS22, ZNF816-ZNF321P, VMP1, NDUFA2, CCDC59, GRSF1, POLR3C, SLC35G6, SGF29, EIF2AK4, GMPPB, RPL36AL, MED20, RTCB, PPA2, IARS2, KANSL2, LARS1, GOLGA8K, UBE2H, TOP1, TEX10,
CENPA, CEP43, NUMA1, GTF3C1, URI1, SOX9, SNAPC4, EIF3F, PRKRA, PGS1, DPH3, RPF1, RPAP2, BRD4, SPDYE2, DPY19L2, FNTA, AFG3L2, TSFM, GTF3C6, COX6C, SETDB1, VPS33A, NUCLEOLIN, MCMBP,
RAB10, SGO1, MCM3AP, MYBBP1A, NDUFS1, PSME1, COX17, COX15, MRPL46, DDX59, GTF2H1, GSPT1, MRPS34, THAP12, PSMG1, CPSF3, HLA-C, UQCRFS1, AP2M1, SUGT1, RTF2, ZNF24, 729574, ATP5F1D, EPRS1,
HAUS8, NKAPD1, ATP5F1C, TAF10, ARPC3, PYM1, EIF2B4, NRBP1, ZNF676, ELP3, NDUFA6, PYROXD1, GINS4, KIF18A, SINHCAF, MRPS18B, MEPCE, PTBP1, NOM1, TUBA1C, LAMTOR4, TGS1, AQP7, LRPPRC, COQ2,
MMS19, HOXD13, PPP1R11, SRRT, SRCAP, ATP6V1H, HMGB1, COX11, UBR4, HUS1, LAMTOR2, VPS37C, MRPL55, RBBP4, VRK1, MED29, DHFR, MAD2L1, DBF4, ORC1, NDUFA8, TBCA, MRE11, POLR1B, SPRTN,
TEDC1, CDK2, MIS12, RPS27, TBP, NDUFB9, ATP5MF, ANAPC15, GJA3, MRPL36, LIPT1, RCC1L, MRPL51, POLR3D, MRPS24, ZCCHC9, NDUFB2, MRPL41, NCKAP1, ACTB, STX5, SCNM1, USF2, SLC35G3, PDAP1,
EIF5A, NDUFB8, GFER, ORC3, SDHA, NFRKB, SLC35B1, TTI1, PPY, HAUS4, GTF3C5, CENPP, ROMO1, AATF, MRPS10, TMED2, COG2, FARSA, CENPH, MRPL43, DAXX, PRR5-ARHGAP8, RBM18, VPS13D, OLFML3,
TIMM44, ZNG1C, STIL, ZNF835, TRAF2, IPO9, MAGOH, USP39, CCNB1, TRAPPC5, MRPL1, USP37, SDHC, PPP1R15B, CHMP1A, ZNF33B, GRWD1, GARS1, PTK2, SFSWAP, NOP53, ADRM1, CHORDC1, IMPDH2, MRPL28,
PALM2AKAP2, RNF20, WRN, MRGBP, EFL1, SPTLC1, RBM4, ZNF207, MRPL13, NUP155, FAM25G, ZNF687, MRPS9, C19orf53, ZDHHC17, NPIPA1, OR11H1, PPP4R2, CDH5, PAICS, DMXL1, QRSL1, SNUPN, RANBP2, ANAPC5,
RCL1, ZBTB39, DICER1, SEC16A, DAP3, MED18, CPD, RFC4, FANCF, NDUFB3, EIF2B5, CHKA, RNF168, SKIC8, CFAP20, TCF7L2, ACTR5, RPS21, COA5, NUDT4, MAU2, TM7SF2, COMMD8, CBLL1, GNL3,
ZNHIT6, METAP2, WDR70, CNOT9, RRP1, WDR46, MRPS7, ZNF253, RPL22L1, TTC7A, HSD11B1L, CDC26, PSMB1, ZBTB35, RAD17, ZNF574, GSDMA, TVP23C, WDR26, NDUFB10, BCL2L1, ERVW-1, COX19, PRRC2A, H3C13,
WTAP, HAUS6, NBPF3, NOS1AP, ATP5PB, ZNF236, COX10, MRPL35, NUP98, TNNT2, VPS51, NAA25, STAT5A, KPNA6, DNM1L, LSG1, WDR25, GLRX5, ATIC, ZW10, HSCB, NOL7, ABCF1, PFDN4, METTL17,
RPS19BP1, MTRNR2L8, THG1L, PARS2, POT1, CWF19L2, EMC1, MRPL24, C9orf78, PGAM1, SDHB, LARS2, GNB1L, UFM1, TKT, ELOC, RPLP1, SNRNP40, MED10, H2AZ1, ZFP69B, LINC03124, PTCD1, PPARGC1B, PFDN5,
NDUFA5, RPAP3, GEMIN7, TRIP6, AQR, COX5B, ZNF217, H2AC20, EIF4G1, WDR83OS, MED21, COQ7, HES1, YY1, LSM5, SRRM1, CFDP1, NELFE, NOL8, VPS35, ANAPC13, RBX1, SAP130, INTS8, PYGM,
BTBD9, NOL12, PACSIN3, HNRNPH1, PTPMT1, CYS1, COP1, ZNF284, MED28, TRMT10C, EXOSC3, OR4K1, DOLK, DPM2, COX18, RNF40, HMGA1, GPR137, HJURP, BRCA1, SLC1A5, CSDE1, DIMT1, BORCS8, MDC1,
SEPHS2, FOXRED1, EXOSC7, NSMCE1, ZBTB7A, NPM1, TMX2, SERBP1, RPL41, TAF2, CTBP2, TMEM130, ZFR, MICB, RNPS1, NDC1, GAR1, MRPL2, FOXL2, CCDC78, DOHH, ATP6V1D, CYP2A13, XRCC5, DPY30,
GPR17, INTS12, CFL1, CTU2, POLR3E, MRPS28, COPS2, ZFC3H1, PFAS, SKA3, LSM10, PSMB7, DARS2, KTI12, OR1E2, CEP152, NCOA4, MRPL3, RAD1, FLII, DROSHA, COA6, ZBTB17, HSPA14, MRPS25,
KRTAP5-9, SNRNP48, CEP68, NDUFS8, TFDP1, ACTR10, CRIPTO, NDUFV2, SLC35C1, TIMM23, EEF1G, PRAMEF6, METTL1, TIMM13, SLC22A25, RNF103, NDUFS3, MTRNR2L1, TAF13, NOPCHAP1, DNAJA3, INTS2, CNN2, MRPS26, FAM133B,
TEDC2, HNRNPR, SREBF1, ARGFX, MTG2, EXOC8, EXOC3, NAPG, RASGRP2, CCNL1, LCMT1, PRKRIP1, NARS2, DDX39B, ELOA3BP, STON1-GTF2A1L, DCTN2, PDCD7, SKP1, PPIH, CS, KLHL11, GLMN, SSBP3, TRNAU1AP,
DHODH, TAF1D, PAGR1, ATL2, TFB2M, EIF3J, PTGIS, NDUFC2, CSNK1A1, TCERG1, KRTAP19-3, CTR9, IPO11, SPCS2, YEATS4, SPDYE1, MRPL19, CDC40, RPL30, UTP11, TIMM9, COX6B1, TUBD1, EEF2KMT, EIF4G2,
PDHB, ZNF133, EWSR1, MRPL38, TRIP13, SMC6, CSNK2A3, URM1, AK6, FAM32A, SLC9B1, EIF4B, FAAP24, KATNB1, MFN2, CTDP1, NUCB1, ANKRD17, FDX1, ELOF1, CDCA5, DNAJC8, TAF6L, NPEPPS, DDX21,
SCYL1, BBS9, POLG, ARPC4, SLBP, ZNF317, MRPL22, SLC25A10, PTMA, SURF1, NASP, PMVK, SRRM2, SPATA31A6, PPP1CA, LTB4R2, SF3B6, GLUL, SRP9, FARS2, RNF8, RUMY2, OVOL2, RPL17-C18orf32, DNAJC11,
ACO2, UQCC1, BAP1, MRPS31, CDCA3, NDUFC1, ACIN1, CAPS, ARFRP1, H2BC6, FPGS, OTOP1, PDE12, ORC5, CCT6A, PDE4DIP, NDUFA10, PET117, TLCD3B, KCNA10, EFR3A, SET, UNC45A, MRTO4, ZC3H3,
ZCRB1, SIGLEC14, MEN1, EIF3L, TPT1, EED, TIMM29, ZWINT, CUL3, MRPL50, TRMT61B, USP17L12, YPEL4, PRPF39, INTS13, OR4C46, DET1, FMO1, SKP2, C19orf67, RPIA, UCHL5, FDPS, ZNF407, TIPRL,
H2BC14, BLTP2, FH, OR4A47, PCED1B, MRPL23, ERCC3, LTBP3, CYFIP1, CENPC, TIMM22, WBP1, SMC5, CEP135, NUFIP1, PHF12, FAF2, TBCE, YJU2B, ZFP57, FRG2C, ZPBP2, WASHC3, RARRES2, MT1G,
ZNF442, SLC39A10, GAK, SGPP1, LRRC32, SRSF6, CHTF8, UQCRQ, STIMATE-MUSTN1, ABT1, ANGEL1, MKRN1, GFM1, MARK2, PRAMEF5, MINDY1, TGIF1, HSPE1-MOB4, GATC, TUB, XRCC4, IRF2BP2, PPP1CB, MRPL54, RAMAC,
USP47, PGPEP1, ENO1, OR7A17, NOC2L, COG4, MST1, OST4, HMGN2, UPF3A, MCRS1, MRPL17, OR4S1, TRMT6, TUBE1, UQCC3, CRAMP1, UBA52, NPM3, SDAD1, HOXC10, RFK, DPF2, ALG8, UAP1,
MED19, MRPS18C, E4F1, CRACD, ACTR1A, TRIM49C, RTRAF, DRG1, ITGB7, EMC4, EXOC4, LIN52, SAMM50, PPME1, MRGPRE, ESRRA, RITA1, RPL29, FRG2, MOG, CAND1, TADA3, EXOSC9, SCN3B, COX4I1,
BCAS2, USP17L5, SMAGP, ATP5MG, SGCE, WBP1L, RAC3, CLSPN, RAC1, ALYREF, LSM6, DIS3, RBM23, PSENEN, DPPA5, NSRP1, SRFBP1, ACAD9, RINT1, INO80B, ADAT2, HNRNPCL1, NOA1, CRIPT, OR4C6,
FERMT2, PEDS1-UBE2V1, MYT1L, COG1, PDCD6, ANKRD11, CCDC144NL, POLRMT, PPM1E, JMY, STRIP1, ATG13, GPR45, VEZT, RTEL1, ELP2, SRPRB, MIOS, C2orf69, MRPS2, ELOVL1, RARS1, ARL4D, SEC61B
